Gene list: CRCGN013_HEPG2_24H:F20
Species: Homo sapiens
Database: Harmonizome dataset Carcinogenome Chemical Perturbation Carcinogenicity Signatures
Description: 2,4,6-trimethylaniline 10.04 um perturbation at 24 h in HEPG2 (Carcinogenome)
Set type: small molecule perturbation
Association: gene-small molecule perturbation associations by differential expression of gene following small molecule perturbation
Measurement: gene expression by L1000 assay

Increased expression (38):
NUDT9, CHMP6, LCN2, MYLK, GSTZ1, SYNE2, E2F2, JADE2, CBR3, NOTCH1, IDE, SNAP25, CXCR4, CEP57, DNAJC15, KCNK1, GFOD1, PRR7, PRR15L, ETS2, CYCS, EDN1, HYOU1, TIAM1, CHN1,
GRWD1, MAP7, SFTPB, GPATCH8, PBX3, ZWILCH, BCAS2, EPHA1, RAB25, LTBP1, LRPAP1, FPGS, OARD1

Decreased expression (24):
CD320, KDM3A, DERA, PCNA, CASP7, DHRS7, IARS2, PPP2R3C, PTPRK, MAP4K4, TLCD3A, HERPUD1, OXA1L, GNAS, MTFR1, ATP6V1D, SUPV3L1, TM9SF3, TXNDC9, DCK, NECAB3, TMEM131, TGFB3, ZNF557
